Organism: Homo sapiens
Source: Harmonizome dataset LINCS L1000 CMAP Signatures of Differentially Expressed Genes for Small Molecules
Set type: small molecule perturbation
Association: gene-small molecule associations by differential expression of gene following small molecule perturbation
Measurement: gene expression by L1000 assay

Increased expression (90):
- 1060P11.3
- ADGRL2 (adhesion G protein-coupled receptor L2)
- ADH1B (alcohol dehydrogenase 1B (class I), beta polypeptide)
- ARMCX1 (armadillo repeat containing X-linked 1)
- ATF3 (activating transcription factor 3)
- BAG3 (BAG cochaperone 3)
- BEX4 (brain expressed X-linked 4)
- BTG3 (BTG anti-proliferation factor 3)
- C1QA (complement C1q A chain)
- C1QB (complement C1q B chain)
- CD163 (CD163 molecule)
- CD9 (CD9 molecule)
- CDC42EP3 (CDC42 effector protein 3)
- CES1 (carboxylesterase 1)
- CLDN10 (claudin 10)
- CPE (carboxypeptidase E)
- CRABP1 (cellular retinoic acid binding protein 1)
- CSRP2 (cysteine and glycine rich protein 2)
- CXCL2 (C-X-C motif chemokine ligand 2)
- CXCL8 (C-X-C motif chemokine ligand 8)
- DCN (decorin)
- DDIT3 (DNA damage inducible transcript 3)
- DDIT4 (DNA damage inducible transcript 4)
- DEPP1 (DEPP autophagy regulator 1)
- DUSP1 (dual specificity phosphatase 1)
- EFEMP1 (EGF-like fibulin extracellular matrix protein 1)
- EGR1 (early growth response 1)
- FCER1G (Fc epsilon receptor Ig)
- FCGR1BP (Fc gamma receptor Ib, pseudogene)
- FHL1 (four and a half LIM domains 1)
- FOS (Fos proto-oncogene, AP-1 transcription factor subunit)
- GADD45A (growth arrest and DNA damage inducible alpha)
- GLUL (glutamate-ammonia ligase)
- GPNMB (glycoprotein nmb)
- H1-0 (H1.0 linker histone)
- H1-2 (H1.2 linker histone, cluster member)
- H2AC6 (H2A clustered histone 6)
- H2AC8 (H2A clustered histone 8)
- H2BC12 (H2B clustered histone 12)
- H2BC12L (H2B clustered histone 12 like)
- H2BC21 (H2B clustered histone 21)
- H2BC4 (H2B clustered histone 4)
- H2BC5 (H2B clustered histone 5)
- H2BC6 (H2B clustered histone 6)
- H2BC7 (H2B clustered histone 7)
- H2BC8 (H2B clustered histone 8)
- H2BC9 (H2B clustered histone 9)
- H3C10 (H3 clustered histone 10)
- HCAR3 (hydroxycarboxylic acid receptor 3)
- HIPK2 (homeodomain interacting protein kinase 2)
- HSPA1A (heat shock protein family A (Hsp70) member 1A)
- HSPA2 (heat shock protein family A (Hsp70) member 2)
- HSPA6 (heat shock protein family A (Hsp70) member 6)
- HSPB1 (heat shock protein family B (small) member 1)
- IER3 (immediate early response 3)
- IER5 (immediate early response 5)
- IGFBP5 (insulin like growth factor binding protein 5)
- IGFBP7 (insulin like growth factor binding protein 7)
- IL1R1 (interleukin 1 receptor type 1)
- JUN (Jun proto-oncogene, AP-1 transcription factor subunit)
- JUNB (JunB proto-oncogene, AP-1 transcription factor subunit)
- KCTD12 (potassium channel tetramerization domain containing 12)
- LGALS1 (galectin 1)
- MAFF (MAF bZIP transcription factor F)
- MT1G (metallothionein 1G)
- MT1X (metallothionein 1X)
- NBEA (neurobeachin)
- NEB (nebulin)
- NFKBIA (NFKB inhibitor alpha)
- NIBAN1 (niban apoptosis regulator 1)
- NR4A1 (nuclear receptor subfamily 4 group A member 1)
- PER1 (period circadian regulator 1)
- PPP1R15A (protein phosphatase 1 regulatory subunit 15A)
- PTN (pleiotrophin)
- PXDN (peroxidasin)
- RCBTB2 (RCC1 and BTB domain containing protein 2)
- RHOB (ras homolog family member B)
- ROBO1 (roundabout guidance receptor 1)
- S100A8 (S100 calcium binding protein A8)
- SERPING1 (serpin family G member 1)
- SGK1 (serum/glucocorticoid regulated kinase 1)
- SRGN (serglycin)
- SST (somatostatin)
- SULF1 (sulfatase 1)
- SUSD4 (sushi domain containing 4)
- TMEM176A (transmembrane protein 176A)
- TNFAIP3 (TNF alpha induced protein 3)
- TP53I3 (tumor protein p53 inducible protein 3)
- ZMIZ1 (zinc finger MIZ-type containing 1)
- ZNF331 (zinc finger protein 331)

Decreased expression (102):
- ACSL5 (acyl-CoA synthetase long chain family member 5)
- AGPAT5 (1-acylglycerol-3-phosphate O-acyltransferase 5)
- AK1 (adenylate kinase 1)
- ANP32A (acidic nuclear phosphoprotein 32 family member A)
- AP2B1 (adaptor related protein complex 2 subunit beta 1)
- APLP2 (amyloid beta precursor like protein 2)
- APMAP (adipocyte plasma membrane associated protein)
- AQP3 (aquaporin 3 (Gill blood group))
- ARL6IP1 (ARL6 interacting reticulophagy regulator 1)
- ARL6IP5 (ARF like GTPase 6 interacting protein 5)
- ASPH (aspartate beta-hydroxylase)
- ATP1B1 (ATPase Na+/K+ transporting subunit beta 1)
- ATP1B3 (ATPase Na+/K+ transporting subunit beta 3)
- C5orf15 (chromosome 5 open reading frame 15)
- CAPZA2 (capping actin protein of muscle Z-line subunit alpha 2)
- CASK (calcium/calmodulin dependent serine protein kinase)
- CCDC47 (coiled-coil domain containing 47)
- CD164 (CD164 molecule)
- CD24 (CD24 molecule)
- CD47 (CD47 molecule)
- CD59 (CD59 molecule (CD59 blood group))
- CD99 (CD99 molecule (Xg blood group))
- CDKN1B (cyclin dependent kinase inhibitor 1B)
- CEACAM1 (CEA cell adhesion molecule 1)
- CEACAM6 (CEA cell adhesion molecule 6)
- CEMIP2 (cell migration inducing hyaluronidase 2)
- CMPK1 (cytidine/uridine monophosphate kinase 1)
- CTSB (cathepsin B)
- CXCL14 (C-X-C motif chemokine ligand 14)
- DAG1 (dystroglycan 1)
- DCK (deoxycytidine kinase)
- ESR1 (estrogen receptor 1)
- GNS (glucosamine (N-acetyl)-6-sulfatase)
- GRB14 (growth factor receptor bound protein 14)
- GTF2E2 (general transcription factor IIE subunit 2)
- HDAC1 (histone deacetylase 1)
- HERPUD1 (homocysteine inducible ER protein with ubiquitin like domain 1)
- HSD17B11 (hydroxysteroid 17-beta dehydrogenase 11)
- IL13RA2 (interleukin 13 receptor subunit alpha 2)
- JPT2 (Jupiter microtubule associated homolog 2)
- KANK1 (KN motif and ankyrin repeat domains 1)
- KLK10 (kallikrein related peptidase 10)
- LEPROTL1 (leptin receptor overlapping transcript like 1)
- LPCAT1 (lysophosphatidylcholine acyltransferase 1)
- LYPLA1 (lysophospholipase 1)
- MALL (mal, T cell differentiation protein like)
- MARCKS (myristoylated alanine rich protein kinase C substrate)
- MARCKSL1 (MARCKS like 1)
- MAT2A (methionine adenosyltransferase 2A)
- MET (MET proto-oncogene, receptor tyrosine kinase)
- MLEC (malectin)
- MPZL1 (myelin protein zero like 1)
- MYCBP (MYC binding protein)
- NADK (NAD kinase)
- NAV2 (neuron navigator 2)
- NPY1R (neuropeptide Y receptor Y1)
- NRN1 (neuritin 1)
- PDIA3 (protein disulfide isomerase family A member 3)
- PEBP1 (phosphatidylethanolamine binding protein 1)
- PGAM1 (phosphoglycerate mutase 1)
- PI3 (peptidase inhibitor 3)
- PNP (purine nucleoside phosphorylase)
- PODXL (podocalyxin like)
- PRDX1 (peroxiredoxin 1)
- PRSS3 (serine protease 3)
- PSD3 (pleckstrin and Sec7 domain containing 3)
- PSMB8 (proteasome 20S subunit beta 8)
- RAB11A (RAB11A, member RAS oncogene family)
- RAB14 (RAB14, member RAS oncogene family)
- RCN2 (reticulocalbin 2)
- RNF4 (ring finger protein 4)
- RPA1 (replication protein A1)
- RRAS2 (RAS related 2)
- SDHC (succinate dehydrogenase complex subunit C)
- SEPTIN11 (septin 11)
- SEPTIN9 (septin 9)
- SERPINB5 (serpin family B member 5)
- SET (SET nuclear proto-oncogene)
- SLC1A1 (solute carrier family 1 member 1)
- SLC35F2 (solute carrier family 35 member F2)
- SLPI (secretory leukocyte peptidase inhibitor)
- SORD (sorbitol dehydrogenase)
- SPCS3 (signal peptidase complex subunit 3)
- SRSF1 (serine and arginine rich splicing factor 1)
- SSR1 (signal sequence receptor subunit 1)
- TCN1 (transcobalamin 1)
- TGFBR2 (transforming growth factor beta receptor 2)
- TLCD3A (TLC domain containing 3A)
- TLR4 (toll like receptor 4)
- TM4SF1 (transmembrane 4 L six family member 1)
- TM9SF2 (transmembrane 9 superfamily member 2)
- TM9SF3 (transmembrane 9 superfamily member 3)
- TMX1 (thioredoxin related transmembrane protein 1)
- TRAM1 (translocation associated membrane protein 1)
- TRIM14 (tripartite motif containing 14)
- TSPAN13 (tetraspanin 13)
- TSPAN3 (tetraspanin 3)
- UBE3C (ubiquitin protein ligase E3C)
- UNC13B (unc-13 homolog B)
- USP7 (ubiquitin specific peptidase 7)
- VAPB (VAMP associated protein B and C)
- VPS28 (VPS28 subunit of ESCRT-I)

Set: BRD-K25737009_-666_SW948_6.0_h_40.0_um
